CPC006 MCF7 6H-cot-10b-44.4
Homo sapiens, Enrichr library LINCS L1000 Chem Pert

Set type: genes differentially expressed after treatment with a drug or compound
Resource: https://clue.io/

Up-regulated or higher (100):
ACACA ADCYAP1 ADH5 AKAP13 AKR1B1 ALG8 AMDHD2 ANGPT2 ANKRD34C ANXA2P2 AP2S1 APOBEC3A ARHGAP32 ASCL1 ASRGL1 ASS1 ATN1 ATP11A ATP2B1 ATXN10 ATXN2L BAHCC1 BMAL1 BTG1 C11orf71
C3orf18 CACNA1I CAPN10 CBLL1 CCDC59 CCL25 CD244 CD44 CDC40 CDK2AP1 CDV3 CENPS CEP68 CEP76 CFH CHMP1B CLEC7A CLU CNPY2 COPS7B COPS8 CR2 CREB1 CTBP2 CYP1A2
CYP2A7P1 CYP2W1 CYP51A1 DDB2 DMWD DOCK6 DOCK9 DYNC2LI1 EIF5A ELP4 ENSA ERG FAIM FBXL12 FRS2 GABRB3 GLUL GSTK1 GTF2E2 HACD3 HCG9 HNRNPA3 HNRNPAB ID3 IGF2R
IGFALS IVNS1ABP JCHAIN JPT2 JUN KLHL20 LOXL1 MACIR MIA2 NABP1 NFKB2 NOTCH2 PAX4 PDE4DIP PGRMC1 PLCE1 PRCP PRPSAP2 SH3BP5 SNX6 TAF4 TBC1D1 TRIM13 UBQLN2 UBR7

Down-regulated or lower (134):
ACAA1 ACAT1 ACRV1 ADAM11 ADCK2 ADGRL4 ALDOC ANKRD36BP2 AOAH ARHGAP25 ARHGAP26 ARID3B ARL1 ASB1 ASGR1 ATIC ATP2A3 ATP2C1 ATP5MJ ATP6V1D ATP8B4 B3GAT3 B3GNT1 BABAM2 BAHD1
BCAR3 BSPRY BTN3A1 CACNB2 CAPNS1 CAPRIN1 CCDC33 CCDC40 CCL13 CD320 CD3G CD4 CD47 CD7 CD84 CENPC CEP104 CEP112 CES3 CHD7 CHRNA5 CMKLR1 CNDP2 COL4A6 COMT
COPB2 CPNE3 CTRL CYP7B1 DAXX DDX27 DEGS1 DENND1C DENR DEPDC5 DHRS2 DLG1 DMAC2L DNAAF1 DNAH6 DNAJA3 DSN1 DUSP1 DUSP14 EED EGFR EIF4A1 EML3 EPB41L1 EPHA3
ESRRA FAM13A FOXO4 FPR3 GFPT1 GGA1 GINS2 GK GNA12 GNAS GNG11 GOSR2 GPATCH3 GPX7 HADHA HFE HGF HNRNPH2 HROB HSPH1 HTATSF1 ICAM3 IPO13 KCNJ12 KIF14
LHX2 LIPA LPGAT1 NRAS NREP PCM1 PFKL PHGDH PLXNA1 PPP1R14B PRB1 PSME2 PUM2 QTMAN RECK RFPL2 RPN1 SIKE1 SLC29A1 SLC30A10 SLC30A3 SLC35A1 SLF2 SPAG7 SPINK2
SPOCK3 STAT5B TMEM97 TP53BP1 TSPAN3 TSR3 TUBB6 USP14 ZNF586
